# MAST1

Organism: Homo sapiens
Source: Harmonizome dataset LINCS L1000 CMAP CRISPR Knockout Consensus Signatures
Set type: gene perturbation
Association: gene-gene associations by differential expression of gene A following perturbation of gene B
Measurement: gene expression by L1000 assay

microtubule associated serine/threonine kinase 1.  (NCBI Entrez Gene Database, 22983)

Increased expression (250):
SFRP4, GAS1, ANK2, EFEMP1, XIC, PI3, TUBB2B, POSTN, RGCC, AUTS2, PDGFRA, PTGER4, DCN, FABP1, TAGLN, FCGBP, FBLN5, GCH1, ASPN, CGRRF1, PLAT, THBS1, KRCC1, ADGRL2, DACT1,
COL11A1, ENPP1, PEG3, COMP, HMGB2, ZIC1, RARRES1, PBX3, VSIG4, OGN, LTBP2, AEBP1, MGP, ZEB1, SFRP1, FMO1, TWIST1, CALB1, FBLN1, NOX4, ROBO1, TMEM176B, CCNB1, TMEM176A, PDZD2,
DPYD, MATN2, SLC26A2, CHI3L1, BNC2, MFAP5, PLPBP, SPIN1, NCK1, CPE, NEDD9, LOX, G3BP1, IL1R1, TXNDC9, PTPRD, SGPP1, CEL, ZNF423, KCTD12, PLSCR4, ISLR, LTBP1, TBC1D31, MEN1,
SYT11, BCAT1, RAB23, COL14A1, GATM, EXOC5, EMP1, CLIC5, JAG1, SQLE, CCN2, CILP, PELI1, COLEC12, NLGN4X, TRPS1, PCNA, CCNA2, FRZB, ITM2A, TGFBR2, AOC1, GTPBP8, ACKR3, XPNPEP2,
ZW10, NRN1, AURKB, GAPDH, LHFPL2, DDR2, NRCAM, PCYOX1, WWTR1, ALDOB, SMAD5, RUNX1T1, IFRD2, GNA13, NFASC, B3GNT2, TENM3, LGALS4, SGCE, HSPA2, ARHGAP5, GASK1B, HAT1, DOK5, NCAM1,
CXCL14, CENPE, DZIP1, SLC7A7, MYH11, SNX7, DLGAP5, SERPINF1, STMN2, VPS28, AGPAT5, HSPA12A, PLN, TIMP3, ELP4, MPPED2, MSANTD2, ARB2A, RHOBTB3, CHRNA3, DNAJB6, KIF15, CDKN3, GPM6B, CD164,
COL3A1, JAM3, ADAMDEC1, THBS4, DLG1, CDH11, ACAA2, DCX, ATP1A2, FGF1, SCD5, PTTG1, CLTB, SNAI2, NAV2, C14orf132, MKKS, RSBN1, MEIS2, PBK, CRNKL1, FAM107A, FUT8, ALB, CASD1,
NUDT11, BMP7, GFPT2, SERPINA3, FBN1, PRKD3, MAL, OPHN1, SPRY2, ZC2HC1A, JAM2, PPP2R5E, SVIL, HAS2, PDPN, MYH10, NUDT21, IGFBP5, HS3ST3A1, CEACAM1, DEK, MAP1B, DPEP1, BBOX1, AK4,
TMEM260, STON1, SPRR3, PEX2, PKIA, SRSF3, CCL20, IQGAP2, HSD11B2, SERPINB8, PCDH9, FLRT2, ATP10B, CLEC2B, ANKRD46, TMEM45A, DOCK9, FBXL7, BCAS2, PSMD6, PALS1, EPB41L3, SPRED2, ABCD3, EFNB2,
NELL2, PHYH, MEG3, LDAH, BDKRB1, HNRNPAB, ASNSD1, OSBPL1A, SRPX, IMPA1, ENC1, TOX, ZDHHC13, HIGD1A, PAPSS1, TARDBP, SRSF6, CD14, MRPL39, MYB, ASAP2, C3AR1, HTRA1, CADM1, CEMIP

Decreased expression (249):
IFI6, ISG15, IFIT1, IFI44L, LY6E, IFI27, KRT18, RPS4Y1, MAGEA3, DNAJA3, MX1, JCHAIN, IFITM1, IFIT3, HSPA1A, LGALS3BP, ALCAM, RBM47, EIF5A, PRAME, KRT7, RUNX3, IRF7, FKBP11, CNPY3,
CDKN1A, IFI44, BST2, ZYX, OAS3, CXCL13, BANK1, SRC, SELL, CA2, CRIP1, CCR7, CCL5, HERC5, TSPAN13, MX2, GRB7, HERC6, NKG7, DUSP5, TFPI2, LTF, USP18, G6PD, SP110,
IL7R, SEZ6L2, CD81, PSMB8, EIF2S3, MLPH, TGFB1, MBOAT7, SHC1, OAS1, TIMP1, MGRN1, PLXND1, GPX1, CASP7, NME4, TGM2, PAK1, IFI35, PLP2, PLAAT3, SCGB1A1, TAP1, PGGHG, RSAD2,
LGALS1, RAB38, HSP90B2P, TGFBI, EIF1AY, ITGA3, GMPR, ADAMTS1, ARAP2, TNFRSF10B, CXCL10, HMG20B, MNDA, PRKCB, KRT8, KRT17, TNIP1, GSTP1, PLA1A, EEF1A2, HLA-B, SPR, RAB13, CASP8, CX3CL1,
XAF1, ACP5, PBXIP1, AKAP8L, PSMB9, CDIPT, RBM38, CCL19, AGRN, SERPINB9, EPCAM, SH3BGRL, LYZ, BCHE, VCL, MXRA7, PROM1, BIRC2, MAGEB2, SCGB2A1, ALAS2, AGR2, KLRK1, CPS1, GLUD1,
LSP1, PSAP, SFTPA2, NXT2, DNAJC12, SLC7A5, HSPB8, OAS2, MMP7, PDGFA, PMM2, MAP4K4, RAP1GAP2, MMP1, TCF7, RHOF, SFTPB, RHOB, LAMA5, C4BPA, GRINA, SLC6A8, R3HDM4, CD36, OXTR,
SFTPC, SCGB1D2, GRN, IRF9, FKBP4, HLA-C, HCFC1R1, SLC15A2, MELK, OASL, GPRC5C, REEP5, G0S2, LAT2, PARP12, GUCY1A1, ARPC1B, UBE3C, SIAH2, TSC22D1, MAGEA12, FSCN1, PUF60, MT1H, LRRFIP1,
FTL, HSPB1, FAM13A, TNFRSF12A, MYRF, AMMECR1, BCL2L1, MT1G, BLVRB, IFI16, MARF1, LDOC1, BRD4, ABCC4, PLEKHA5, CYTH4, PLXNB2, ACTN1, RAB11FIP2, GALNT14, CD52, CCDC86, HCK, IFIT5, QPCT,
MAGEA1, FKBP2, SPON2, A2M, IER2, GRB10, HLA-F, PAX5, KDM5D, LGALS13, CRIP2, BIRC3, HLA-G, CYBA, RABEP2, NKX3-1, MAZ, MS4A1, COL7A1, EMP3, P4HTM, PRKCZ, LONP1, NRGN, LBH,
BUD23, APOBEC3B, CAPG, SP100, ACOT9, NAGPA, GLUD2, FHL1, BCAP31, P4HA2, RNASET2, LY75, PYGB, STAT1, CASP2, IFITM3, MSX1, LILRA2, COL4A5, ARMCX6, MTA1, EZR, MVP, DMTN

Link: https://ncbi.nlm.nih.gov/gene/22983
